Organism: Homo sapiens
Source: Harmonizome dataset CMAP Signatures of Differentially Expressed Genes for Small Molecules
Set type: small molecule perturbation
Association: gene-small molecule associations by differential expression of gene following small molecule perturbation
Measurement: gene expression by microarray

Increased expression (99):
ID4, KLF2, HFE, JUN, MTHFS, GM2A, S100A7, ZNF710, RBCK1, HSPA6, ATF7IP, GRIK5, SYNGR3, POFUT1, DDIT3, DDIT4, MINDY1, GPRASP3, OASL, TMPRSS2, ELL2, EGR1, SYT17, PPP1R15A, CLDN17,
FOS, RANBP3, GP1BB, PDE12, SLC7A11, MYT1, H2BC11, MPDZ, HLA-DQB1, PLK4, IL4R, KLF6, TRIM2, GADD45B, CYP26A1, PIAS4, SRCAP, SOS2, MFAP3L, NF2, GYPB, ZC3H12A, MAN1C1, IRS2, CD6,
TNPO3, ARHGAP26, TNFAIP3, KLHL26, B4GALT1, SLC26A6, CIDEC, FBXO9, RARG, ZNF767P, PPIL2, FBXO38, H3C2, HMOX1, BTN2A2, GOSR2, EIF5, FLOT1, BLTP1, FSTL3, TICAM1, LOC730101, FKBP14, CHAC1, MAFF,
PHLDA1, KLHL24, GADD45A, GEM, FEZ1, DUSP1, NR4A2, HBS1L, CTAGE9, FANCA, GRB10, ATN1, HERPUD1, INHBE, TUSC3, MAP3K1, S100A8, PMAIP1, CCT6B, NDE1, AKR1C2, DNAJB9, NR4A1, ATF3

Decreased expression (99):
- GLI3 (GLI family zinc finger 3)
- TRABD (TraB domain containing)
- MECR (mitochondrial trans-2-enoyl-CoA reductase)
- OPA3 (outer mitochondrial membrane lipid metabolism regulator OPA3)
- GLCE (glucuronic acid epimerase)
- LRRC42 (leucine rich repeat containing 42)
- PLCB3 (phospholipase C beta 3)
- POP1 (POP1 ribonuclease P/MRP subunit)
- ZNF552 (zinc finger protein 552)
- LY6G5C (lymphocyte antigen 6 family member G5C)
- EXTL2 (exostosin like glycosyltransferase 2)
- ZNF365 (zinc finger protein 365)
- HOXC10 (homeobox C10)
- FAM53B (family with sequence similarity 53 member B)
- H1-3 (H1.3 linker histone, cluster member)
- MTHFSD (methenyltetrahydrofolate synthetase domain containing)
- BACE1 (beta-secretase 1)
- CEP170B (centrosomal protein 170B)
- KLHL36 (kelch like family member 36)
- TM7SF3 (transmembrane 7 superfamily member 3)
- OSGEPL1 (O-sialoglycoprotein endopeptidase like 1)
- MAGEH1 (MAGE family member H1)
- AARSD1 (alanyl-tRNA synthetase domain containing 1)
- RAB11FIP5 (RAB11 family interacting protein 5)
- KIFC1 (kinesin family member C1)
- ITGA5 (integrin subunit alpha 5)
- PRKX (protein kinase cAMP-dependent X-linked catalytic subunit)
- ZNF250 (zinc finger protein 250)
- PNPLA6 (patatin like domain 6, lysophospholipase)
- UBE2L6 (ubiquitin conjugating enzyme E2 L6)
- PLD3 (phospholipase D family member 3)
- SOX12 (SRY-box transcription factor 12)
- PFDN6 (prefoldin subunit 6)
- LRIG2 (leucine rich repeats and immunoglobulin like domains 2)
- ZNF286A (zinc finger protein 286A)
- BAX (BCL2 associated X, apoptosis regulator)
- TUBA3C (tubulin alpha 3c)
- MMP9 (matrix metallopeptidase 9)
- FZD4 (frizzled class receptor 4)
- PECR (peroxisomal trans-2-enoyl-CoA reductase)
- SLC12A9 (solute carrier family 12 member 9)
- PAQR3 (progestin and adipoQ receptor family member 3)
- C9orf78 (chromosome 9 open reading frame 78)
- MUM1
- GCNT1 (glucosaminyl (N-acetyl) transferase 1)
- NEIL3 (nei like DNA glycosylase 3)
- LRRC37A2 (leucine rich repeat containing 37 member A2)
- ZNF226 (zinc finger protein 226)
- ZBED1 (zinc finger BED-type containing 1)
- ALPK1 (alpha kinase 1)
- CEP131 (centrosomal protein 131)
- ZNF629 (zinc finger protein 629)
- C14orf132 (chromosome 14 open reading frame 132)
- RHPN1-AS1 (RHPN1 antisense RNA 1)
- ARHGDIB (Rho GDP dissociation inhibitor beta)
- RECQL4 (RecQ like helicase 4)
- GPR19 (G protein-coupled receptor 19)
- GDAP2 (ganglioside induced differentiation associated protein 2)
- GUSBP3 (GUSB pseudogene 3)
- SENP2 (SUMO specific peptidase 2)
- TPCN1 (two pore segment channel 1)
- AP1S1 (adaptor related protein complex 1 subunit sigma 1)
- NUP62CL (nucleoporin 62 C-terminal like)
- PMP22 (peripheral myelin protein 22)
- TP53BP1 (tumor protein p53 binding protein 1)
- TSPAN14 (tetraspanin 14)
- CLSPN (claspin)
- ANKFY1 (ankyrin repeat and FYVE domain containing 1)
- CEBPA (CCAAT enhancer binding protein alpha)
- SPATA2L (spermatogenesis associated 2 like)
- H2AC14 (H2A clustered histone 14)
- SPRYD7 (SPRY domain containing 7)
- FAAP24 (FA core complex associated protein 24)
- XKR8 (XK related 8)
- SNORA21 (small nucleolar RNA, H/ACA box 21)
- PRR14L (proline rich 14 like)
- PRRG4 (proline rich and Gla domain 4)
- CAMKMT (calmodulin-lysine N-methyltransferase)
- HIRA (histone cell cycle regulator)
- RAPGEF6 (Rap guanine nucleotide exchange factor 6)
- APH1A (aph-1A gamma-secretase subunit)
- PUS7L (pseudouridine synthase 7 like)
- TTC4 (tetratricopeptide repeat domain 4)
- STARD13 (StAR related lipid transfer domain containing 13)
- GAB2 (GRB2 associated binding protein 2)
- GJA1 (gap junction protein alpha 1)
- LRCH1 (leucine rich repeats and calponin homology domain containing 1)
- GHR (growth hormone receptor)
- ENDOD1 (endonuclease domain containing 1)
- CBX8 (chromobox 8)
- SNIP1 (Smad nuclear interacting protein 1)
- SLC25A23 (solute carrier family 25 member 23)
- GRB7 (growth factor receptor bound protein 7)
- IMPACT (impact RWD domain protein)
- ZNF14 (zinc finger protein 14)
- LRFN3 (leucine rich repeat and fibronectin type III domain containing 3)
- ACTR8 (actin related protein 8)
- SLC9A2 (solute carrier family 9 member A2)
- ZBED8 (zinc finger BED-type containing 8)

Gene list: econazole-7427
